Gene list: Hydroxy dementia brain alterations methylation, PMC5378809 (Table1)
Species: Homo sapiens
Database: Enrichr library Table Mining of CRISPR Studies
Study: PMC5378809
Set type: hits from tables of published CRISPR screens

Genes (28):
- ABCA7 (ATP binding cassette subfamily A member 7)
- ANK1 (ankyrin 1)
- APP (amyloid beta precursor protein)
- BDNF (brain derived neurotrophic factor)
- BIN1 (bridging integrator 1)
- C9orf72 (C9orf72-SMCR8 complex subunit)
- DIP2A (DIP2 acetate--CoA ligase A)
- DNMT1 (DNA methyltransferase 1)
- DUSP22 (dual specificity phosphatase 22)
- DUSP6 (dual specificity phosphatase 6)
- GPNMB (glycoprotein nmb)
- GRN (granulin precursor)
- IGFBP7 (insulin like growth factor binding protein 7)
- MT-CO2 (mitochondrially encoded cytochrome c oxidase II)
- MTHFR (methylenetetrahydrofolate reductase)
- PSEN1 (presenilin 1)
- RHBDF2 (rhomboid 5 homolog 2)
- SERPINF1 (serpin family F member 1)
- SERPINF2 (serpin family F member 2)
- SLC24A4 (solute carrier family 24 member 4)
- SNCA (synuclein alpha)
- SORBS3 (sorbin and SH3 domain containing 3)
- SORL1 (sortilin related receptor 1)
- SPTBN4 (spectrin beta, non-erythrocytic 4)
- STX1B (syntaxin 1B)
- TBXA2R (thromboxane A2 receptor)
- TMEM59 (transmembrane protein 59)
- TREM2 (triggering receptor expressed on myeloid cells 2)
